# LDHAL6A

Organism: Homo sapiens
Source: Harmonizome dataset LINCS L1000 CMAP CRISPR Knockout Consensus Signatures
Set type: gene perturbation
Association: gene-gene associations by differential expression of gene A following perturbation of gene B
Measurement: gene expression by L1000 assay

lactate dehydrogenase A-like 6A.  (NCBI Entrez Gene Database, 160287)

Increased expression (250):
S100A9 S100A8 GPRC5A S100A7 SERPINB2 CSTA IFIT1 H2AC6 INHBA SCEL KRT6A COL11A1 DEFB1 GJA1 ALDH1A3 HERC6 RHCG BTG3 SPRR1B RPS4Y1 IFI44 ISG20 HOPX TUBB2A COL5A2
IFI44L SLC1A1 CD59 SCNN1A CAMK2N1 SLPI KRT15 IFI27 YPEL5 MMP10 DNAJB9 GNAS KRT5 TACSTD2 ATF3 IL1RN KRT13 LTA4H S100A2 IFIH1 SIRT3 SAT1 ZNF185 SMAD3 NVL
LTF VCAN EFEMP1 ASPN KRT14 UCHL1 CST1 KRT7 CETN2 BPGM UPK1B MMP1 SPRR3 AHNAK2 PRPF4 EMP1 LXN MAL GSTA4 BAMBI CD9 TP53I3 NEBL SPRR2B KRT6B
SERPINI1 C5AR1 CDK14 SH3YL1 TM4SF1 CRNN MMP11 RPS5 SERPINB9 ANXA2P2 TLCD3A USP18 ME2 KRT16 CXCL8 CLDN10 CST6 MMD PCNA RAB25 PI3 BCL2A1 KDM5D CRCT1 MX1
ADA KIFAP3 DZANK1 RPP40 PPA1 CTSV CHMP1B ID3 ZNF204P OSER1 BPHL TCL1A EIF1AY RGCC MCOLN1 TNFSF10 POSTN RGS4 COL10A1 MALL GDI2 H1-2 CDKN1A LIPT1 MSMO1
SPRR1A FOXC1 GABRP TMEM45A EAF2 CLCA2 ZNF277 PHF11 OAS1 SLURP1 MDK RSAD2 CXCL13 GPM6B RSL1D1 SUGCT KCNJ15 JADE3 TNFAIP3 EYA2 S100A10 S100A12 CAPRIN1 SIX1 WASHC4
SPARC OAS2 MGST3 BIRC3 LY6D RANBP9 ZMAT3 RAB23 ADPRM LAMB3 CD52 IL33R KYNU TPM2 PITX3 MRPS16 SPINK5 IFITM1 ZNF184 B3GNT2 ATOX1 LAMP3 SAMD9 SPATS2 EAPP
PDE4B CEACAM1 GM2A TMEM230 THBS2 ACOT13 TRIM16 MREG ZBED2 ABITRAM BAALC MME MLF1 DIPK1A DSP RBM34 MCL1 SNAP25 BTG2 BLVRB IGLL1 TXNDC9 GABARAPL1 DUSP22 S100A14
RAB11FIP1 SERPINB5 RPL14 IFI6 B4GALT4 COX7A2L TSPAN1 IFT20 ALDH3A1 C1QTNF3 PSMA6 ACTA2 ANXA1 RWDD2A TRIM22 TXN ALOX5AP MPC2 NAMPT CRABP2 EPYC FAS RAB4A TFDP2 GALNT14
HTR2B DHRS3 PDCD4 RPS14P3 ANXA3 ECM1 PSMB8 EGFL6 SPOCK1 EREG BBOX1 FABP5 SLC16A4 VTCN1 ATP6V1H STON1 BLNK CEACAM6 ERAP2 RGS10 LAMC2 PLAU CRIPT AMACR BBOF1

Decreased expression (250):
TFF3, SLC38A1, SMC1A, BRD4, SLC75A1, RHOBTB3, HMGCS2, TENT5A, RTN2, KRAS, TFF1, CLCA1, TGFBI, GNA11, UCP2, FCGBP, SLC7A5, MBL2, ALDH1A2, SPRY2, PHACTR2, ESYT1, LSM5, H2AX, BRD2,
ADCY9, ITM2A, SPON2, ZNF91, CPM, EPS8, MAP7, EML3, ARID1A, ZBTB20, DYNLL1, DYNC1LI2, SPINK4, CHN2, RGL1, SMARCC2, NIBAN1, MELK, FGL2, DEFA5, CHP1, TBL1X, STC2, CD320, HSPB8,
CPE, MFHAS1, PRKAR1A, TGOLN2, NES, STC1, DLK1, CDH2, RNASE1, NAV2, RASIP1, C4BPA, STEAP3, NPM3, MAGEA3, NOTCH2NLA, CYP2B6, NCAM1, SPEN, BASP1, IPO9, ZNF160, PDPK1, PCDH17, ATP2A3,
U2AF2, RB1, RGS5, AGR2, AZGP1, SKP2, LOC283683, DACH1, ATP5ME, KMT5B, CHMP4A, FBXW12, NEAT1, KCTD5, NEFH, SCGN, CEBPA, ATP8B1, RELN, TIMP1, KIF5B, SYNE1, CGA, TXLNA, SLC20A1,
NAA15, ZWINT, MTF2, FILIP1L, PLXND1, RAD21, AHSG, WDTC1, ACTC1, NBPF10, TIMM22, LGR5, GOLGA8A, MYO1F, MEF2C, HYOU1, HERC2, PROM1, MMP2, MMP3, CASP10, FLNC, NUCKS1, CISH, FXYD1,
PRC1, TNPO2, SRPRA, TXNIP, STAG2, GLB1L2, DGKZ, CHD4, SPRY1, CDC20, GUSB, APOB, CALCA, TSC22D2, ENG, SAFB2, EIF5A, RAB8A, IGFBP2, IGHMBP2, RAP2A, HSD17B2, PRUNE2, FST, ADGRF5,
CLEC10A, KAZN, ABCA2, MUC2, ITGA8, IRS1, CD209, GATAD2A, DNMT1, FABP1, BCAT2, ARHGEF12, ANPEP, F3, BTF3P11, PIGR, EFNB2, ATP8A1, NAA40, AKR7A2, ZBTB18, PARM1, ATP2B1, SLC29A1, TYROBP,
PRRC2C, ZZEF1, ABCC10, CX3CR1, DDR2, PLXDC1, OLFM4, AGPAT5, ELAC2, PRKCSH, DCLK1, CDK13, EXT1, KPNA6, FUT8, MAN2A1, PTGS2, EIF1AX, KHSRP, NECTIN3, PRR11, ZNF148, COL6A2, DAAM2, NFIC,
DHDDS, DCAF15, CD300A, KANK2, ACTN4, ANKRD11, SLC46A3, NOP14, PDGFD, MINK1, TGFB1I1, SYNM, NID1, CREBBP, EFHD2, HAUS2, GSE1, ENO3, ADIRF, INPPL1, AHDC1, ALB, SNTB2, SPTBN1, LRP8,
FASN, ZNF721, PID1, RYBP, FCER1G, MGLL, STS, MED1, TSPAN5, SLC6A3, BEX1, PLPP3, ITIH2, A2M, PCP4, DNASE1L3, PLA2G2A, MLXIP, CPS1, EXPH5, PIGG, GAREM1, PUDP, HIPK1, SNRNP70

Link: https://ncbi.nlm.nih.gov/gene/160287
